# TBC1D20

Organism: Homo sapiens
Source: CM4AI KOLF21J CRISPRi Gene Perturbation Atlas, Harmonizome

Up-regulated genes (278):
AWAT1, ODF1, CFAP65, TLR6, EMCN, CFAP45, KIAA1217, SLC36A4, LAMB4, GALNTL5, CHMP5, OR1M1, MME, SLC24A4, RASL11B, YY1AP1, CFAP126, RNF10, EFHB, F5, IFIH1, FOXE3, MOB3C, TLDC2, DNAAF19,
DENND2D, NDFIP2, DLK1, HMGCLL1, PLB1, LRP1, CLCNKB, CABP5, KRT77, GJB1, GDF5, MS4A8, SRPK3, PDE7B, AXDND1, DNAH8, SDSL, GAL3ST2, DGKG, KLHL32, MAGEB17, COL17A1, TACR2, NELL1, SMIM3,
CRYGN, TBX15, PIK3R6, KLF4, CCDC121, AIPL1, LTB, ZNF285, SIX1, SLC22A25, EPHB3, TMEM169, NKPD1, IRX3, TSPAN18, TAF9B, LHFPL4, GSG1L, INO80B, LMOD3, CPN2, SLC47A2, ALDOB, SLC51B, C20orf204,
MUSK, TPD52L1, SLITRK1, FBXO45, NME4, SHISA3, VXN, LOC124900192, SLC26A1, TUBG2, ETV3L, TRIM7, SPMIP7, ATP2B3, WDFY4, MBOAT4, NME6, AKR1B15, LRRC46, ASCL2, HERC5, ANKRD65, IL5, UPP2, RPSA2,
ERICH4, KCNH1, PSMA8, CPO, FOXN4, RNF183, SEZ6L, LBHD1, LYRM2, GNG12, FMO1, ZBED5, C1orf53, RABEP2, ANXA13, KDM5B, ADAMTS17, CMPK2, RHCG, ARSF, GABRR3, MINPP1, RTBDN, TPGS2, FAM90A1,
AOC1, CCDC9B, RRH, SERPINE3, LYL1, KLK15, HTRA4, CCDC126, NDUFS1, CEBPA, C1orf141, UTS2, CTSF, HOPX, ZSWIM3, NCK2, POSTN, HPS1, DRC5, NRSN1, DENND5A, YIPF7, SAXO3, ROPN1B, VCX3B,
GRAPL, MYL10, CELF1, UBE2QL1, TMEM31, FXYD2, FMO2, ANKRD22, PAPOLB, FAM229A, P2RY13, PLA2G10, LVRN, H4C12, BRIP1, KCNC2, TTLL13, TMEM86A, GSTT2, PCDHB11, MEI1, MUC1, GJA4, PPP1R3E, CCDC63,
TMIGD2, TLCD5, ZGLP1, KLK7, GMFG, KLHL31, TNR, GLYAT, ERVW-1, TLE5, SYCP1, RGS2, DUSP29, B3GNT6, EFEMP1, TMEM184A, C4orf50, OR52N2, LHFPL6, LONRF3, CDH9, RNF112, HLA-DQB2, PBK, NTNG2,
CCR3, ENDOU, OSGIN1, PIWIL2, ABCA4, VAV1, IFIT1B, CCDC74A, RBM10, TEX46, SOAT2, TSLP, CA5A, C19orf67, C14orf39, GARIN1A, ALDH3B2, MYOM3, DHRS2, DCAF12, ARHGEF15, GJA5, VTI1A, CIMAP2, MAP3K7CL,
RGSL1, P2RY2, ILDR2, MUSTN1, TMIGD3, ZNF765, BMP5, GPR171, PGR, SOX8, C11orf24, PPBP, PCDHGA11, NPPA, SLC5A11, ZNF804A, FREM2, SUN3, FCF1, HIGD1C, PCDHA11, CLEC14A, TP53BP1, TMEM225B, TIAM1,
DSTYK, LST1, RASGRF1, PSMC2, ACTL8, ARL8A, TNMD, KRT80, ADGRG3, PLEKHG4, NME5, NWD1, VSX2, C19orf73, RFX4, FGF16, NUDT18, SHROOM4, RSPH4A, MRC1, NRK, SPHK1, SSTR1, RAD21L1, CD84,
DNAI1, HNRNPLL, UGT1A8
